Gene list: LJP008 A549 24H-AGK-2-3.33
Species: Homo sapiens
Database: Enrichr library LINCS L1000 Chem Pert
Set type: genes differentially expressed after treatment with a drug or compound
Resource: https://clue.io/

Up-regulated or higher (9):
GULP1, BEX3, TPSAB1, TPSB2, FLRT3, DCN, PEG10, IPO13, AUTS2

Down-regulated or lower (4):
TFF3, ACKR3, NTRK2, TIPARP
